Set: SBI-0640756_AsPC-1
Species: Homo sapiens
Database: Harmonizome dataset Tahoe Therapeutics Tahoe 100M Perturbation Atlas
Description: SBI-0640756 perturbation in AsPC-1 cell line (Tahoe Therapeutics)
Set type: drug perturbation
Association: gene-drug perturbation associations by differential expression of gene following drug perturbation
Measurement: gene expression by RNA-seq

Increased expression (100):
NDRG1, HSP90AB1, HSP90AA1, SACK1A, TLN1, ERRFI1, PRRC2C, MMP1, ENO1, TPM3, CEACAM1, ABTB2, SEMA3B, MAP4K4, HIPK2, PTPN12, EXT1, FTL, CAP1, TIMP1, SRRM2, ABTB3, CALM2, ZFP36L1, ARPC1B,
APLP2, EGR1, AKAP9, BTBD9, SLK, PPP1R12A, HNRNPDL, B2M, DSPP, RABGEF1, RPS3, BRD2, PARD3, HSPD1, SEC62, TMSB10, UBA6, NME7, S100A11, RPL4, SMC3, HLA-A, EIF1, BCAR3, RPL37A,
CALM1, GPBP1, FMNL2, AMPD3, TPI1, KLK10, ITGA5, DDX27, PTPN1, SEMA4B, KMT2C, BPTF, TAF7, GUK1, RPL26, PHF20L1, MYL12A, RBM25, AHRR, XBP1, PRPF6, ANXA1, CCDC88A, FNIP1, MAMLD1,
SERBP1, EEF2, NAP1L1, ARCN1, YWHAB, TRIP10, AHCYL2, NUP58, RAB31, S100A6, SHOC2, MKRN2, ITPR3, EIF4A2, VSIR, HIVEP2, OSBPL8, RASA3, PPFIA1, EIF2S2, ZRANB2, SDC4, TPCN1, RSU1, PPHLN1

Decreased expression (100):
TXNRD1, SMURF1, GAPDH, FLNB, LMO7, CD55, ITGB1, PSD3, FNDC3B, HMGA1, EPS8, YWHAZ, MUC17, F3, MYOF, EGFR, TRRAP, ARPC1A, BAIAP2L1, ACTN4, SLC35F3, UBE2H, GPRC5A, TAOK3, CD2AP,
DDX60L, HERC4, MAML2, RAB1A, CEACAM6, LMTK2, PRSS3, EMP1, ASPH, EFNA5, SBF2, VCAN, KRT8, TM4SF1, PPP2R2A, ADAM9, CAB39, ITCH, PERP, FGD4, PDLIM5, AHNAK, RICTOR, VCL, PTK2,
SEC31A, NCOA3, ITPRID2, EZR, LAMA4, PTPRR, STAU1, TPT1, DIAPH2, MBNL1, AKAP12, PLEKHA1, KCMF1, P4HA1, ARFGEF2, HYCC2, ANXA2, RALGPS2, S100A10, INPP4B, FOXO1, ARHGAP42, RESF1, GCNT3, MCL1,
RHPN2, SMAD3, IGF2BP2, KLF6, RASAL2, GREB1L, SVIL, PICALM, DSG2, NPSR1, ITGA2, MACF1, ERO1A, SLMAP, MXD1, RAB22A, MKLN1, SLC5A3, TBC1D8, FGD6, ANTXR2, RHOA, SRGAP1, GDA, EHBP1
